Amlodipine-0.2 mg/kg in Corn Oil-Rat-Liver-1d
Rattus norvegicus, Enrichr library DrugMatrix

Set type: genes differentially expressed in rat or human cells and tissues after a compound
Resource: https://ntp.niehs.nih.gov/drugmatrix/

Up-regulated or higher (303):
C3, Orm1, Serpina3n, Rbm25l1, Ivd, Mat1a, Rps19, Chpt1, Akr1d1, Cd14, Hrg, Slc37a4, Rps5, Tpsb2, Ndufs2, Pfdn2, Nop10, Ifrd1, Prdx2, Gdf11, Psmb4, Abi1, Il6r, SULT1C1, C9,
Kynu, Rai14, Agt, Fabp1, Abt1, Sult1b1, Rpl10, Katnbl1, Arg1, Cyp3a18, Nt5e, Serp1, Prdx1, Gk, Bach1, Pccb, Serpina7, Gc, Clta, Mpc1, Selenop, Zfp638, Ccl22, Aadat, Map2k5,
Herpud1, Creg1, Pabir1, Gsta2, Pc, Atp5f1a, Rpl32, Fmo5, Atp5po, Hmgb1, Cdc45, Pfkfb1, Ube2g1, Pah, Pth2r, Tob2, Akr1c14, Dus1l, Cyp3a23-3a1, Gbe1, Ccr5, Rps7-ps20, Acadvl, Ehhadh, Klf9,
Sppl2a, Icam1, Suclg1, Pdia3, Dnajc12, Slc25a33, Slc10a1, Rps3a, Nupr1, Mtpn, Shmt2, Lamp1, Avpr1a, Clpx, Timm8a1, Hspb3, Cox7b, Cyp51, Vmp1, Eef1b2, Zfp354a, Atp5mf, S100b, Col5a3, Cth,
Ncoa3, Sdf2l1, Atp6v1c1, Spcs3, Psma2, Dpf1, Emc3, Cxxc5, Psmb7, Gck, Pdpk1, Nr0b2, Cyp2a2, Sult1a1, Grhpr, Tsc22d1, Apcs, Pon2, Mxd4, Ugp2, C1s, G6pd, Alb, Tmem205, Hsd17b12,
Dnajc3, Idi1, Tsc22d3, Itih4, Aox1, Hibadh, Mtdh, Sdhd, Mrps5, Hacl1, Ndufs6, Lypla1, Enpp2, Psmd2, Lactb2, Srd5a2, Clcn1, Fmo3, Dpys, Fgb, Apoa1, Cpd, Cfi, Dhrs1, Dram2,
Pon1, Eif3h, HSD3B, Ces1e, Gda, Fam162a, Kif2c, Prkaa2, Btf3l4, Fcgrt, Rcl1, Etfb, Ddx6, Hand1, Tuba1b, Ptprj, Slc38a4, Rida, Isg20l1, Apoa2, Mrpl45, Serpina3m, Thada, Pianp, Cp,
Sms, Klf15, Dars1, Comt, Acp3, Trnt1, Cyp7a1, Mterf4, Cideb, Sars1, Pdcd6, Cpne3, Bsg, Tm4sf4, Akap4, Smpdl3a, Gdf15, Qki, Ppp1ca, Rpl35a, C1h11orf58, Nudt4, Nr1h4, UGT1A6, Cdc42,
Ca3, Ybx1, Fth1, Acsl4, As3mt, Hsd3b7, Plpp3, Fabp7, Srsf5, Amfr, Hp, Mag, Plau, Insig2, Gch1, Uqcrh, Nit1, Peli1, Cib2, Rpl23, Copz1, Paics, Eef1g, Banf1, F5,
Sc5d, Ythdf3, Slc6a18, Papss1, Pcyt1a, Ppp4r3a, Csde1, Prph, RGD1565157, Ugt2b15, Wbp1l, Folr1, Cpn1, Capn6, Tmed7, Sdhb, Hpn, Glyatl2, Alas2, Cct2, Atp2b1, Gstm1, Gsta3, Eci3, Ephx1, Hypk,
Adra2b, Acaa1b, Musk, Acaa2, Pck1, Cyp2c11, Gnmt, Crot, Unc5a, Yars1, C4bpb, Adora1, Or7a38e, Rpl18, Cdc42ep4, Fmo1, Mbl1, Pts, Tnfsf12, Prelid1, Usp7, Hal, Depp1, Naxe, Proc,
Rps8, Baat, Hdac1, Slpi, Slc8a2, Alas1, RGD1309362, Ang, Fhl2, Abcb11, Ctsc, Snw1, Pxmp2, Desi2, Cisd1, Ran, Apoc1, Hsd17b10, Adhfe1, Osbpl9, Retsat, Ywhag, Dio1, Agxt2, Rps17,
Amacr, Tat

Down-regulated or lower (297):
Abcc2, Abcc6, Acadl, Acadm, Acads, Acly, Acsl1, Actl6a, Acy1, Adi1, Adora3, Auh, Ahcy, Akr1a1, Akr7a3, Aldh3a2, Aldh6a1, Ammecr1l, Anapc11, Apoe, Arl1, Asic3, Aspg, Atp5f1d, Atp5mc1,
Atp5mc2, Atp5mc3, Atp6ap2, Azgp1, Bckdhb, Bola1, Bri3, Btf3, C13h1orf115, C1qa, C1qbp, C2, Canx, Cavin3, Cbs, Ccdc47, Ccl6, Cd74, Cdc50a, Cdo1, Cebpa, Cela1, Ces1c, Cisd3, Clk4,
Clp1, Copa, Copb2, Cops4, Cox5a, Cox7a2l, Cpb2, Csrp1, Cstb, Cuta, Cxcl12, Cycs, Cyp1a2, Cyp2e1, Cyp2f4, Cyp4f6, Dab2ip, Decr1, Dgat2, Dhtkd1, Diaph1, Dmgdh, Dnase1l3, Uox, Dpyd,
Dusp3, Ebpl, Ece1, Echs1, Eef2, Ei24, Eif2s1, Eif2s2, Elp2, Ephx2, Erp29, Fads1, Fads2, Fahd1, Fahd2a, Fam98a, Fasn, Fbp1, Fbxo9, Fbxw11, Fbxw5, Fetub, Fkbp11, G0s2, Gadd45a,
Gamt, Gdi2, Gjd2, Glod5, Grpel1, Haao, Hadh, Hmga2, Hmgn1, Hnrnpk, Hnrnpm, Hsd17b2, Hspa5, Hspb8, Hspe1, Ibsp, Inhbe, Insyn1, Itih3, Itpa, Kank1, Kat2b, Kcna2, Kdelr1, Kgd4,
Pnp, Lage3, Lamtor2, Lcat, Ldha, Ldhal1, Lhpp, Lman2l, Lsr, Mdh2, Mgat4b, Mgst1, Micos10, Mpnd, Mrfap1, Mrpl11, Mrpl15, Mrpl17, Mrps23, Mrps25, Msmo1, Mst1, Mtarc1, Mtarc2, Mvd,
Napa, Ndufa3, Ndufa5, Ndufb10, Ndufv2, Nedd4l, Nedd8, Nfe2l2, Ninj1, Nlgn2, Nme2, Npc2, Nptxr, Nrbp2, Nrep, Nsdhl, Nubp1, Oaf, Oas1k, Osgin1, Oxa1l, P4hb, Pacc1, Papss2, Pbld1,
Pcbp1, Pdia4, Pecr, Pemt, Pgrmc2, Phb2, Plbd2, Pmvk, Pnrc1, Popdc2, Ppa1, Ppif, Prkd3, Prodh2, Psma1, Psma4, Psma5, Psmb3, Psmc1, Psmc2, Psmc4, Pttg1ip, Rack1, Rad23b, Rarres2,
Rbis, Rbm10, Rbm8a, Rbp1, RGD1561181, RGD1564906, RGD1565889, Rnase4, Rnasek, Rnf10, Rpl10a, Rpl39, Rpl6, Rps15, Rps20, Rps6, Rpsa, Rrp7a, RT1-Da, Rtcb, Scarb1, Sec23b, Selenbp1, Selenow, Serbp1,
Serf2, Serpina10, Serpina3c, Sf3b2, Sfr1, Sft2d2, Sigmar1, Slc22a1, Slc22a7, Slc25a10, Slc25a25, Slc25a30, Slc27a2, Slc66a2, Slco2b1, Smad5, Smim14, Smpd1, Snrnp25, Snrnp27, Snx3, Snx5, Socs2, Sod1, Sparc,
Spp2, Srd5a1, Srrm2, Ssr2, Stac3, Sub1, Sult1e1, Sult2a1, Sumo3, Swi5, Sypl1, Tacr1, Tagln2, Tars1, Tbca, Tcp1, Timm10, Tmbim6, Tmed9, Tmem14c, Tmem176a, Tmem256, Tmem97, Tprg1l, Tram1,
Trir, Tsen15, Tubb4b, Txn1, Uba2, Ube2v2, Ubl3, Ugdh, Uqcrc2, Urah, Urod, Use1, Uso1, Vdac2, Vdac3, Vegfa, Vps51, Vrk3, Wbp2, Xylb, Zfp36l1, Zfp598
